Compound: fluorometholone
Species: Homo sapiens
Database: DSigDB
Evidence: expression signature from Connectivity Map microarrays

Down in HL60 cells (2):
CCL2 CYP1B1

Up in HL60 cells (22):
ACSL1, ADORA3, AREG, CCL20, CPD, DUSP1, FKBP5, FLT3, FPR1, IL13RA1, IL1R2, KLF9, NFKBIA, PER1, PSTPIP2, RHOH, SAMSN1, SDC2, SMARCA2, TMT1A, TSC22D3, ZBTB16

Up in MCF7 cells (9):
- MT1P3 (metallothionein 1 pseudogene 3)
- MT1HL1 (metallothionein 1H like 1)
- MT1F (metallothionein 1F)
- MT2A (metallothionein 2A)
- MT1H (metallothionein 1H)
- MT1G (metallothionein 1G)
- HMOX1 (heme oxygenase 1)
- MT1X (metallothionein 1X)
- SLC7A11 (solute carrier family 7 member 11)

Down in PC3 cells (4):
ATM, COL5A2, CYP1B1, IL1B

Up in PC3 cells (11):
- ABLIM3 (actin binding LIM protein family member 3)
- DUSP1 (dual specificity phosphatase 1)
- EFNB2 (ephrin B2)
- MT1X (metallothionein 1X)
- NAV2 (neuron navigator 2)
- NNMT (nicotinamide N-methyltransferase)
- PER1 (period circadian regulator 1)
- PLAT (plasminogen activator, tissue type)
- PTGES (prostaglandin E synthase)
- SCNN1A (sodium channel epithelial 1 subunit alpha)
- SNAI2 (snail family transcriptional repressor 2)
